Gene set: Lisinopril-2000 mg/kg in CMC-Rat-Kidney-1d
Species: Rattus norvegicus
Database: Enrichr library DrugMatrix
Set type: genes differentially expressed in rat or human cells and tissues after a compound
Resource: https://ntp.niehs.nih.gov/drugmatrix/

Up-regulated or higher (293):
Selenof, Hipk1, Ilk, Macrod1, Med25, Hnrnpk, Ren, Cope, Rps7-ps20, Cxcl12, Fahd2a, Acsm2, Pcolce, Vps29, H1f0, Resf1, Sat2, Sft2d1, Acy1, Slc35b4, Rpl10, Dus1l, Psmd2, Klc4, Ppp1r1a,
Egf, Hadhb, Enpep, Pecr, Shisa5, Cox7b, Haao, Ghdc, Nedd4, Rnf139, Tff3, Ubqln1, Scp2, Herpud1, Orc4, Rps19, Tcp1, Crocc, Usp2, Anxa1, Srsf11, Dusp3, Acsl4, Fhl1, Fat1,
Rps3a, Tmem252, Fbln5, Sephs1, Ccn2, Tnc, Ahcy, Ephx2, Atp5mc2, Ltbp4, Ces1c, Eif4a1, Irak1, Ldhal1, Inhbe, Tarbp2, Hspe1, Gclm, Dhtkd1, Eif2s1, Dsp, Notch2, Ddx27, Tmem50a, Mtarc2,
Tns1, Acly, RGD1564906, Furin, Acsl3, Ppp1cc, Dnpep, Kgd4, Glb1, Rnf217, Thnsl2, UGT1A6, Ltap1, Vps51, Nptxr, Tmed2, Etnk1, Sertad1, Ptpn13, Pnp, Itm2c, Slc44a4, Crym, Ifngr1, Xpo1,
Mag, Gadd45a, Abcb6, Cdk1, Mlip, Per1, Col4a5, Ostf1, Rb1, Pts, LOC103690178, Rack1, Tuba1b, Ugdh, Ppfia4, Prodh2, Dusp11, Fmo3, Prdx2, Rap1gap, Hspa8, Pawr, Atp6ap2, Pccb, Cenatac,
Hsd11b2, Ckap5, Snn, Lrpap1, Fbxl5, Apoe, Macroh2a1, Polr2f, Cth, Trak1, C17h6orf62-ps1, Usp3, Sptbn1, Rbpms, Ppp1cb, Atp2b1, Slc22a12, Pcca, Rpl23, Ctsh, Tmlhe, Cops4, Churc1, Slc38a2, Hmga2,
Slc3a1, Dapk1, Cdipt, Acadvl, Papss1, Sult1c2a, Dstn, Acadm, Gclc, Ywhah, Ethe1, Tmed10, Cycs, Thada, Ppcs, Pnrc2, Gatm, Inmt, Slc27a2, Sod2, Tgoln2, Fbxw11, Khk, C5h1orf210, Cpq,
Tob2, Gstt3, Nat8f3, Nnt, Dlat, LOC120101643, Nherf1, Tceal9, Gnmt, Ppp1r18, Spp1, Agxt2, Mrps23, Retsat, Tmed9, Fgf9, Tmed7, Gpx3, Ppp3r1, Nfe2l2, Laptm4b, Atp5pb, Pitpnm1, C1h11orf58, Nlgn2,
Pbld1, Cubn, Txnip, Tacr1, Rraga, Smad5, Ripk4, Cpeb4, Eif5, Glod5, Eci3, Ube2b, LOC302085, Hnmt, Cp, Cx3cl1, Tsc22d3, Gstp1, Yrdc, Nipsnap1, Mpc1, Grem1, Atp5mf, Igfbp5, Cbfb,
Slc6a8, Bri3, Atp1b1, Vkorc1, Eps8, Mecom, Agrn, Col18a1, Loxl1, Atp5mc1, Cpt1a, Comt, Canx, Tln1, Me1, Lyz2, Myh9, Umod, Kcna2, Prps1, Iah1, Usp40, Npm1, Hand1, Cltrn,
Abca2, Ogfrl1, Rps11, Hpn, Rin2, Sdcbp, Katnbl1, Hikeshi, Vps25, Fem1b, Tspan12, Cyp4a8, Gnpnat1, Slco1a1, Slc22a18, Src, Timm13, Pef1, Nit2, Acox1, Mrpl15, Slc25a33, Flna, Gc, LOC685548,
Gsta2, Prdx1, Fth1, Slc39a8, Adora3, Ndufs7, Srsf5, Nid2, Pgrmc1, Ppp4r1, RGD1561181, Ppp2r1b, P4hb, Acp5, Hrg, Capn15, Rpl12, C1qc

Down-regulated or lower (307):
Tmem50b, Espn, Pllp, Plpp3, Hbs1l, Adhfe1, LOC120102456, Nsa2, Rtcb, Bpnt1, Smco4, Cib1, Tst, Atp6v1h, Pitpnb, Pgcka1, Mrpl43, Ints13, Pck1, C1qbp, Nme2, Vegfa, Akap4, Tmpo, Phb2,
Ybx3, Lypla2, Pxmp4, Lyplal1, Abcb10, Ndufs2, Ggh, Zfp36l1, Ak4, Gabarap, Use1, Tsc22d4, Kdelr1, Ak2, Rnasek, Btf3, Kank1, Slc22a2, Dao, Azi2, Ezr, Mpp1, Hmgn1, Dhrs11, Pacc1,
Cxxc5, HIST1H4B, Rhoa, Ssna1, Mrps12, Uhrf2, Cxcl16, Pex5, Tspan3, Mrps7, Tnpo3, Cavin3, LOC690109, Tagln2, Cdv3l1, Cotl1, G6pc1, Trappc13, Ssr2, Mrpl41, Tmem147, Larp4b, Napa, Ptpa, Rilpl2,
Sc5d, Emc2, Mgat4b, Rab17, Mgst1, Emc3, Gspt1, Wtap, Aadat, Atp6v0b, Slc7a9, Park7, Ndufb11, Rbp1, Mrps35, Timm10, Ubl3, Hmgn3, Acss2, L3hypdh, Pah, Ndufa5, Cops9, Prxl2b, Ybx1,
Tsc22d1, Snrnp27, Stmp1, Auh, Eif4g2, Sypl1, Fam20c, Rnf10, Mrfap1, Tmbim6, Coprs, Galnt11, Etfb, Atp5f1a, Pfdn5, Zfand6, Bach1, Ndufa3, Ndrg1, Pxmp2, Defb1, Cdc42, Snw1, S100a16, Cd63,
Rab29, Cnppd1, Slc4a4, Dgkg, Ldhd, Arf4, Ak3, Ubxn6, Acd, S100a1, RT1-Da, Guk1, Grhpr, Akr1a1, Agtrap, Pcbp1, Washc3, Uap1l1, Rnf19a, Ankmy2, Tmem14c, Nit1, Wls, Chpt1, Cmpk1,
Mif, Msrb1, Hnrnpm, Cd74, Ca2, Abhd14b, Mrps16, Mrpl27, Cisd2, Sft2d2, Ldha, Psat1, Anp32a, Ndufb5, Wdr83os, Gal, Stmn1, Eef1b2, Stard7, Abhd17c, Mat2b, Chst10, Coq7, S100a4, Fbxo7,
Dalrd3, Rps15, Scnm1, Wsb2, St3gal6, Clpx, Psma1, Sdhb, Ibsp, Mmp9, Cdh1, Tmem134, Pfdn1, Sostdc1, Eif3g, Calm3, Eef2, Esd, Selenoh, Aspa, Hdac7, Casr, Uba2, Sfr1, Maf,
Stt3b, Kmt5a, Sub1, Ldhb, Cmtr1, Pgam1, Cstb, Acat1, Rps8, Atp6v1a, Puf60, Pkig, Degs1, Tnfsf12, Commd8, Dnaja2, Lsm5, Cr1l, Vmp1, Pdcd2, Mrps25, Pip4k2c, Tceal8, Cnpy3, Popdc2,
Dusp7, Lamtor1, Zfp330, Mta2, Dcn, Atp6v1f, Pmm2, Fbp1, Plau, Ciao2b, Fuca1, Cox14, Aldh6a1, Atp6v1c1, Ankrd13c, Arl8b, Ctsl, Dnajc8, Upb1, Cryz, Plbd2, Atp5mc3, Lage3, Ctdsp1, Id2,
Calml4, Camk2n1, Ndufaf8, Bnip3l, Plpbp, Trappc1, Stx7, Selenop, Spcs3, Banf1, Krt7, Mesd, Bsg, Txn1, Pttg1ip, Rbbp7, Nrep, Wfdc2, Cryab, Manba, Galm, Spp2, Swi5, Fahd1, Rmnd5a,
Pabir1, Uqcrh, Apcs, Calb1, Palm2akap2, Bdh2, Hexa, Rbm8a, Ehd1, Ndufv2, Manf, Snx3, Tmem183a, Amfr, Atp5f1c, Akr7a3, Mdh2, Lamtor4, Tprg1l, Tubb4b, Dcxr, Pebp1, Samm50, Psme2, Kmo,
Hsbp1, Plac8, Rps6, Echs1, Dph3, Glul, Cisd1
